BRD-K78867378_mw-A1-12_DV90_6.0_h_10.0_um
Homo sapiens, Harmonizome dataset LINCS L1000 CMAP Signatures of Differentially Expressed Genes for Small Molecules

Set type: small molecule perturbation
Association: gene-small molecule associations by differential expression of gene following small molecule perturbation
Measurement: gene expression by L1000 assay

Increased expression (58):
- 1060P11.3
- ARG2 (arginase 2)
- BAG3 (BAG cochaperone 3)
- BPHL (biphenyl hydrolase like)
- CAP2 (cyclase associated actin cytoskeleton regulatory protein 2)
- CCN1 (cellular communication network factor 1)
- CCN2 (cellular communication network factor 2)
- CLDN3 (claudin 3)
- COL5A2 (collagen type V alpha 2 chain)
- CUX1 (cut like homeobox 1)
- CXCL9 (C-X-C motif chemokine ligand 9)
- CYP4B1 (cytochrome P450 family 4 subfamily B member 1)
- DCN (decorin)
- DLC1 (DLC1 Rho GTPase activating protein)
- DLX2 (distal-less homeobox 2)
- DNAJB1 (DnaJ heat shock protein family (Hsp40) member B1)
- DSP (desmoplakin)
- EIF5A (eukaryotic translation initiation factor 5A)
- ETV1 (ETS variant transcription factor 1)
- FGL2 (fibrinogen like 2)
- FXYD6 (FXYD domain containing ion transport regulator 6)
- GADD45B (growth arrest and DNA damage inducible beta)
- GJA1 (gap junction protein alpha 1)
- GLRX (glutaredoxin)
- GREB1 (growth regulating estrogen receptor binding 1)
- HEBP2 (heme binding protein 2)
- HMOX1 (heme oxygenase 1)
- HOMER2 (homer scaffold protein 2)
- HOPX (HOP homeobox)
- HSPA1A (heat shock protein family A (Hsp70) member 1A)
- HSPA6 (heat shock protein family A (Hsp70) member 6)
- INHBA (inhibin subunit beta A)
- KCNN2 (potassium calcium-activated channel subfamily N member 2)
- KDM5B (lysine demethylase 5B)
- NOX4 (NADPH oxidase 4)
- PCP4 (Purkinje cell protein 4)
- PEG3 (paternally expressed 3)
- RGS2 (regulator of G protein signaling 2)
- RGS4 (regulator of G protein signaling 4)
- RGS5 (regulator of G protein signaling 5)
- SFRP4 (secreted frizzled related protein 4)
- SNCA (synuclein alpha)
- SOCS2 (suppressor of cytokine signaling 2)
- SPOCK1 (SPARC (osteonectin), cwcv and kazal like domains proteoglycan 1)
- SRGN (serglycin)
- STAT1 (signal transducer and activator of transcription 1)
- STON1 (stonin 1)
- SULF1 (sulfatase 1)
- TBX3 (T-box transcription factor 3)
- TCF21 (transcription factor 21)
- THBS1 (thrombospondin 1)
- TLE2 (TLE family member 2, transcriptional corepressor)
- TMSB15A (thymosin beta 15A)
- TSC22D1 (TSC22 domain family member 1)
- WT1 (WT1 transcription factor)
- ZBTB35 (zinc finger and BTB domain containing 35)
- ZFPM2 (zinc finger protein, FOG family member 2)
- ZNF331 (zinc finger protein 331)

Decreased expression (73):
- ABCC3 (ATP binding cassette subfamily C member 3)
- ADAM8 (ADAM metallopeptidase domain 8)
- AKR1B10 (aldo-keto reductase family 1 member B10)
- AKR1C1 (aldo-keto reductase family 1 member C1)
- AKR1C2 (aldo-keto reductase family 1 member C2)
- AKR1C3 (aldo-keto reductase family 1 member C3)
- ALCAM (activated leukocyte cell adhesion molecule)
- AQP3 (aquaporin 3 (Gill blood group))
- B3GNT1
- BIRC3 (baculoviral IAP repeat containing 3)
- CA12 (carbonic anhydrase 12)
- CASP7 (caspase 7)
- CD59 (CD59 molecule (CD59 blood group))
- CEACAM5 (CEA cell adhesion molecule 5)
- CEACAM6 (CEA cell adhesion molecule 6)
- CLEC3B (C-type lectin domain family 3 member B)
- CTSH (cathepsin H)
- DAPK1 (death associated protein kinase 1)
- DCLK1 (doublecortin like kinase 1)
- DKC1 (dyskerin pseudouridine synthase 1)
- ECM1 (extracellular matrix protein 1)
- EIF1AY (eukaryotic translation initiation factor 1A Y-linked)
- FAR2 (fatty acyl-CoA reductase 2)
- FCGBP (Fc gamma binding protein)
- FST (follistatin)
- FZD7 (frizzled class receptor 7)
- GCNT3 (glucosaminyl (N-acetyl) transferase 3, mucin type)
- GSN (gelsolin)
- GSTP1 (glutathione S-transferase pi 1)
- HEATR1 (HEAT repeat containing 1)
- HEY1 (hes related family bHLH transcription factor with YRPW motif 1)
- HMGCS1 (3-hydroxy-3-methylglutaryl-CoA synthase 1)
- LPAR1 (lysophosphatidic acid receptor 1)
- LPL (lipoprotein lipase)
- LY75 (lymphocyte antigen 75)
- MAGEA3 (MAGE family member A3)
- MAGEA6 (MAGE family member A6)
- MARCKS (myristoylated alanine rich protein kinase C substrate)
- MET (MET proto-oncogene, receptor tyrosine kinase)
- MGLL (monoglyceride lipase)
- MMP7 (matrix metallopeptidase 7)
- MNAT1 (MNAT1 component of CDK activating kinase)
- NAT1 (N-acetyltransferase 1)
- NRIP1 (nuclear receptor interacting protein 1)
- NTRK2 (neurotrophic receptor tyrosine kinase 2)
- NUP62 (nucleoporin 62)
- PI3 (peptidase inhibitor 3)
- PLAC8 (placenta associated 8)
- PLTP (phospholipid transfer protein)
- PNMA2 (PNMA family member 2)
- PRSS2 (serine protease 2)
- PSD3 (pleckstrin and Sec7 domain containing 3)
- PSMB8 (proteasome 20S subunit beta 8)
- RAPGEF2 (Rap guanine nucleotide exchange factor 2)
- RGS1 (regulator of G protein signaling 1)
- RUNX1 (RUNX family transcription factor 1)
- RUNX3 (RUNX family transcription factor 3)
- S100A7 (S100 calcium binding protein A7)
- SCD (stearoyl-CoA desaturase)
- SEL1L3 (SEL1L family member 3)
- SERPINE2 (serpin family E member 2)
- SLC1A1 (solute carrier family 1 member 1)
- SLC39A8 (solute carrier family 39 member 8)
- SLPI (secretory leukocyte peptidase inhibitor)
- SPINK1 (serine peptidase inhibitor Kazal type 1)
- STOM (stomatin)
- TCN1 (transcobalamin 1)
- TFF1 (trefoil factor 1)
- TFF3 (trefoil factor 3)
- TFPI (tissue factor pathway inhibitor)
- TSPAN3 (tetraspanin 3)
- VOPP1 (VOPP1 WW domain binding protein)
- YTHDF1 (YTH N6-methyladenosine RNA binding protein F1)
